# LJP006 BT20 3H-QL-X-138-10

Organism: Homo sapiens
Source: Enrichr library LINCS L1000 Chem Pert
Set type: genes differentially expressed after treatment with a drug or compound
Resource: https://clue.io/

Up-regulated or higher (28):
ANXA1, ARID5B, BAMBI, CDKN1B, CEBPD, CILP, CLC, CLEC2B, CTSG, DCPH1, ESR1, GABARAPL1, GATA3, H2AC6, HBP1, IFI16, IFITM1, IRS2, MAFB, NNMT, REEP5, RIN2, SFRP1, SOX4, TIPARP,
TRIB1, VAV3, VCAN

Down-regulated or lower (35):
ALDH1A3 ASCL1 C6orf62 CCDC86 CCNE2 CDC25A CPE CXCL10 CXCL11 DPYSL2 EFNB2 FABP5 FABP7 FOSL1 HSPA8 IER2 IER3 MAT2A ME1 MSMB PHLDA1 PODXL PRSS2 PTPRN2 SDC2
SLC7A11 SMCO4 SST TMEM14A TMEM176B TPM2 UCP2 VAMP8 YWHAZ ZFP36
